Cell-essential genes in OCI-Ly19
Homo sapiens, BioGRID ORCS

Genes with a Scaled Bayesian Factor (BF) greater than 0 were identified as fitness genes (hits) for this cell line in this CRISPR screen. The modified BAGEL analysis computed gene-level BFs by the sgRNAs by averaging them instead of summing them. A 5% FDR threshold was used.

Cells: OCI-Ly19 (Diffuse Large B-cell Lymphoma Cell)
Setup: Timecourse, 14 Days
Phenotype: cell proliferation
Library: Human CRISPR Library v.1.1 (CRISPRn, knockout, Cas9)
Format: Pool, negative selection
Genes scored: 17995
Analysis: BAGEL
Hit criterion: Score.1 (Bayes Factor) > 0.0
Study: Behan FM (2019), PMID 30971826

Hits (895):
RPL18A, RPL15, RPL13, RGPD6, RASA4, PRAMEF6, PRAMEF5, POLR2B, NPIPA5, LCE1E, ISY1-RAB43, H2AC14, GTPBP4, FAM86B1, CDK6, BCL2L2-PABPN1, YRDC, USP17L5, TERF1, SNRPF, SNRPE, SNRPD3, RPS7, RPS4X, RPS28,
RPS19, RPS18, RPS12, RPL5, RPL37A, RPL34, RPL31, RPL30, RPL3, RPL23A, EIF1AX, RPS14, RAN, GAPDH, SF3B5, UBE2D3, RPS23, RPS11, TINF2, RPS3, WDR77, RPL8, KIF23, BCL2, RPS15A,
WDR33, CDC27, PAX5, DHFR, SNU13, POLD1, MYC, PUF60, NRAS, RPL23, UBL5, GPX4, RPL24, BCLAF1, HNRNPK, ATP6V0C, GPN2, CSNK1A1, AURKB, RPL17, RPL36A, BIRC5, RPP25L, PRMT1, EIF1,
KRTAP10-4, POLR2C, RPS5, PRPF38A, RPL36, TUBB, CKAP5, PSMB4, SNRPD1, RPLP1, SRSF2, RPS15, RPL32, ALYREF, LAS1L, ATP6V0D1, EIF4A3, RPS21, PPM1D, MAD2L1, ORC6, RBMX, EIF3F, RPS16, RPL27A,
RPS20, VCY, MED11, DDX56, ZBTB35, CNOT3, TYMS, TOP2A, H2BC3, PHB2, PRELID1, THOC2, IARS1, FANCI, PHF5A, CENPM, MYB, LIAS, MCL1, NEDD8, SNRPA1, LUC7L3, CTDP1, SF3A3, POLR3B,
ESPL1, ATP6V1A, CDC7, GRWD1, NOP16, XAB2, RPA3, SDHC, PPWD1, XRCC6, SF3B3, CFL1, POLR2A, CDC23, AP2M1, MFAP1, HEATR1, RPS27A, IPO11, CTPS1, RRM1, RPLP2, TSLIG1, HSPA8, ERH,
CCNK, EIF6, NOP58, FDX2, TRMT112, GMPS, TUBGCP4, DCLRE1B, CDC123, SRSF3, LSM2, PLK4, RAD51C, TUBA1B, YBX1, NCAPD2, CDC16, EWSR1, POLR3A, SMU1, DKC1, SUPT5H, UBB, NUS1, GTF2A2,
RPL21, LIG1, GINS2, FANCD2, RPA2, RPL12, SEH1L, COPB2, PHB1, LONP1, SEC13, NXT1, PSMG4, RSL1D1, IGBP1, RPL22, KRTAP5-10, RHOQ, PRPF19, HYPK, PWP2, RBBP6, WDR18, WDR43, TSR2,
CAD, MRPS21, TBC1D3F, RACK1, CDC20, SF3B6, SF3B2, CCND3, SPOUT1, ABCE1, YARS1, EIF3B, HNRNPL, RPL11, RANGAP1, RRN3, TTC27, WDR75, RACGAP1, PGAM4, PSMA7, DTYMK, DYNC1I2, RPS6, RBM14,
SF1, DHDDS, RPL35A, RPL6, LSM4, PPP1R10, DDX54, MCM2, UBA52, CIAO2B, NSA2, SRSF7, SEM1, CSE1L, NSL1, PRPF31, ANKLE2, COPS5, PSMD2, EIF4E, LRP8, GINS1, PMPCB, FPGS, INTS11,
ADSL, UMPS, RPS8, PPIL2, DDX47, RFC5, FANCA, RPS24, MARS1, SMARCB1, EFTUD2, PPP1R8, SNRPB, COPS6, ACTR10, SMC4, LARS1, NIFK, PLGLB2, SNRPD2, TCP10L3, MCM7, SS18L2, CENPA, 729574,
RPL10A, ALG2, H2BC13, KRTAP10-9, GTF2B, HSPD1, ABCB7, DTL, DUT, PLK1, SRSF11, POLR2F, TOP3A, HAUS8, MDM4, RBBP4, CARS1, ANAPC10, ZNF705D, PFN1, KRT86, PPP4C, RPL26, PRELID3B, RPL19,
EEF2, NCAPG, SMC5, OGT, SMARCA5, COPS8, RRS1, ZPR1, ALG1L1P, EIF2B2, MED12, FANCM, ARID1B, RPL13A, ELP1, ELP4, RTF2, MOCS3, RTCB, TAF6, MTHFD1, NCBP1, POP5, PCBP1, PSMA1,
XPO1, RPF2, GTF2E2, MED27, SNRNP25, RUVBL2, NUP155, NXF2, ELOB, NARS1, AAMP, PPA2, XRCC3, MCM3AP, CDIN1, NUDT21, EIF4A1, RPSA, POLE, CIAO3, PRAMEF11, EIF3D, DHX37, TXNL4A, PRMT5,
RBM17, CLP1, KRR1, H2BC7, SOD1, CDC26, TPI1, RBX1, POLR2H, DAD1, ERCC3, ALG1, RPL18, FNTB, RPL7, LTO1, NCBP2, GNB1L, SUMO2, GGTLC2, UTP15, GTF3C5, CPSF3, TOMM22, RPL35,
PRAMEF7, DDX41, CCNL1, DHX15, RPL27, NAA50, TBCB, NRDE2, RPLP0, PRPF38B, ATR, PCID2, USP39, RNMT, TAF1B, GARS1, FDPS, PRDM1, NAT10, PSMC4, MAT2A, COPS2, ANAPC1, RFC4, CDC5L,
THOC3, DHX9, MAGOH, XRN1, CMPK1, DBR1, EIF3A, ALDOA, MED28, NMT1, MDN1, PNKP, NCAPH2, POLR2E, PSMC3, TICRR, DHODH, CWC22, EXOSC4, CHD7, USP5, NDUFC2-KCTD14, TUT1, IFITM3, EEF1A1,
IFNA21, UBE2I, PSMD11, HNRNPA2B1, SIN3A, PSMB2, MCM6, PNN, PAM16, PSMA3, DCAF15, XRN2, SARS1, WDR1, HJURP, PPP1R12A, RPL37, DNM2, RPL28, TUBGCP3, ELAC2, LSM7, POLR2L, RAMAC, VCX,
AMY1B, ZEB2, PHAX, NAA15, PSMB6, CENPE, VMA21, CCT4, RAD1, GSPT1, NUP133, SLC25A3, UTP20, ACTL6A, CDK1, HCFC1, SKIC8, AFG2B, DPY30, EIF4G1, WBP11, RPS9, LSM3, SMARCE1, NSMCE3,
MMS19, PRPF4, PRC1, RPL14, CENPK, NKAP, PSMB3, MIOS, SPDL1, HAUS6, NOL9, UPF1, RABGGTB, DARS1, MED6, SPC25, ATP1B3, ACO2, INTS9, TIMM10, COPB1, CPSF2, EXOSC9, RAD51, UPK3BL1,
PAGR1, ATP6V1H, ATP6V1B2, RIOK2, DDX10, TUBG1, LCE1F, TMA7, ATP6AP1, PNPT1, VPS18, CENPC, TNPO3, NSF, SMC6, MCM5, ACTR2, RPP38, TAFAZZIN, TIMM13, FARSB, CPOX, NR2C2AP, U2SURP, AFG3L2,
SNRNP70, HSCB, U2AF1, BUB3, PRPF3, DNAJA1, FANCL, NCAPH, SMC3, SUPT6H, SART3, CTNNBL1, CDC37, PDPK1, CSTF3, SLC4A7, TAF10, CTU1, CDC73, PRB4, RPL7L1, GEMIN8, THOC5, CDC6, FAM50A,
CCT3, DEXI, RPA1, TUBGCP2, ELOF1, CLNS1A, COPA, GRPEL1, EIF3M, CHEK1, CDK9, GPKOW, ARIH1, CAPZB, PPP1R15B, TBL3, CIAO1, ZBTB11, TOPBP1, PSMD6, KTI12, DDX20, DIMT1, MYBBP1A, GLRX5,
TOP1, PRR13, RRM2, GUK1, GTF3C4, XRCC2, NUP160, MSTO1, CCT8, SF3A1, CEBPZ, TIMM9, DDX27, EIF2B4, HDAC3, LCE1A, SEPHS2, RABL2A, INCENP, WDHD1, PDCD2, MRPL34, SF3B4, TRNT1, RPE,
GLRX3, DPH3, NOC2L, ATP6V1G1, PRPF8, IDH3A, HAUS5, CENPF, PSMC6, SRP19, SAMM50, SAP18, BCAS2, RPL22L1, EXOC3, RFWD3, ATP5MG, LDHA, MAX, TUBGCP6, BMS1, SFPQ, CCNH, SMS, GABPB1,
ELL, CHCHD4, MFN2, CENPW, BCCIP, UBE2C, TCOF1, PPP1CB, NUBP2, IMP3, GOLGA6A, FNTA, HAUS7, RNPC3, ARF6, MZT1, KPNB1, SUPT16H, GGPS1, NDOR1, TUBA1C, UTP11, SMG7, BRIX1, GAK,
LETM1, CMTR1, POLR1F, KRTAP19-3, RNF113A, LCE3D, GNL3, SCGB1C1, HUWE1, OTUB1, PMF1-BGLAP, SDE2, CRNKL1, NPM1, VCX2, HSPE1, ACIN1, AP2S1, ATF4, POLR2D, SPRTN, USP7, ATP6V0B, POP1, F8A3,
SUZ12, CNOT1, OSGEP, NEDD1, RPS13, KIF4A, TRMT5, NOL6, LSM5, SNRNP200, ARHGEF5, DYNC1H1, FKBP1A, RPP21, ATP2A2, NUBP1, TCP11X2, ENY2, KRTAP4-11, EIF5AL1, CLSPN, NCAPG2, NRBP1, FECH, KARS1,
CDIPT, PTBP1, ZNF407, TOMM20, TP53RK, NDRG3, POLR3F, UBE2T, NUDC, FCF1, ISY1, TFRC, CDK11A, GMPPB, CRCP, NIP7, HSPA9, SDHB, NUP214, PKM, POLD2, BOP1, SFSWAP, UPF2, DDX49,
FAM25A, TPX2, UXT, POP7, RPF1, IPO13, TACC3, PKMYT1, GTF3C3, PCBP2, LYRM4, DDX21, PWP1, EAPP, TARDBP, ZBTB17, ACTR8, WDR70, TEN1, DLD, SNRPG, KRTAP10-6, NOPCHAP1, VPS25, RFK,
USP37, PSMC2, YY1, CRCT1, KRTAP19-7, HMGCR, CCT7, EPRS1, HNRNPU, RCL1, DCTN6, HSP90B1, PFDN2, EIF2B5, CTAG1B, POP4, ADSS2, TAF1, NDC1, SDHD, DDX18, PSMD4, FARSA, SSU72, UQCR10,
KRT81, TRIP13, KAT8, SPC24, NHP2, IREB2, ATP1A1, EIF3I, TLE4, STK11, IRS2, CHAF1B, SRRT, KPNA4, POM121C, PSMA2, WNK1, APEX2, DAP3, PSMA6, EEF1B2, SDAD1, RBBP8, ERCC6-PGBD3, PCYT1A,
HMGCS1, WARS1, SLC7A6OS, DROSHA, ORC4, KRTAP5-6, YWHAE, PGK1, ATP5F1D, RBM25, DDOST, UBTF, MCM3, RIOK1, ZNF830, RFC3, RAD9A, H2BC9, GLS, MED4, GTF3C2, SDHAF2, ZNF236, ATRX, EIF5A,
TTC4, NELFCD, TAF1C, TARS1, PPIE, HTATSF1, POLR3E, NOL8, AKIRIN2, RPS25, RRP9, MRPL57, PDSS1, SMC2, BAK1, NLE1, PIGY, VEZT, MEPCE, SSX2, NONO, CCDC59, SSRP1, HNRNPH1, RFC2,
ANAPC2, POT1, SYMPK, PSMD12, NVL, ELP3, PISD, LCE5A, GLE1, ARL2, TRAPPC2, PNMA6A, BUD23, EIF3J, DHFR2, POLR3C, MKI67, CDC45, CHMP3, UFD1, MYH9, RAD17, PPA1, ZNF335, PSMD1,
PRPF40A, PAF1, CAB39, RNF20, POLD3, SLC35B1, NUTF2, ARHGEF35, SNW1, YARS2, H2BC4, EIF5, RBMXL1, CUL3, UQCRFS1, CCT6A, CINP, SACM1L, WDR48, UBA1
